Set: Dihydroartemisinin_HS-578T
Species: Homo sapiens
Database: Harmonizome dataset Tahoe Therapeutics Tahoe 100M Perturbation Atlas
Description: Dihydroartemisinin perturbation in HS-578T cell line (Tahoe Therapeutics)
Set type: drug perturbation
Association: gene-drug perturbation associations by differential expression of gene following drug perturbation
Measurement: gene expression by RNA-seq

Increased expression (100):
IGFBP3, COL6A3, SERPINE1, VEGFA, MYH9, LDHA, CANX, NDRG1, RPL3, FBN1, SLC39A14, ITGA5, APP, EEF2, TPM4, PLEC, PSD3, ERRFI1, EXT1, DPYSL2, HSP90AB1, COL4A1, LOXL2, PPP1R15A, GBE1,
CALR, COL6A1, FLNA, RPL18A, CDH13, KCNMA1, PABPC1, MAP4K4, RPL13A, ASPH, JARID2, MSN, COL5A1, COL1A2, AXL, ST3GAL1, HDLBP, NFE2L1, SPTBN1, APLP2, HNRNPA1, CSDE1, DST, MAP1B, PTK2,
DOCK5, PDIA6, INHBA, LRRFIP1, PRELID2, VCAN, MICAL2, FLNB, NCOR2, PDLIM5, COL7A1, UBR5, KLF7, LTBP1, MACF1, TPM2, TNIP1, SPOCK1, SMAD3, HNRNPA2B1, PPP1R18, CPNE1, MCL1, DYNC1H1, HYOU1,
OPTN, MANF, TPM3, DPYSL3, YWHAQ, SET, YEATS2, SUPT5H, NKAIN3, PCBP2, NAV1, HMGA2, PTPN12, AGAP1, ATXN1, ITGA2, WWTR1, MTSS1, MYO10, PLEKHA4, RPS4X, CALU, PHLDA1, GJA1, DDIT4

Decreased expression (100):
- HSPA5 (heat shock protein family A (Hsp70) member 5)
- GAPDH (glyceraldehyde-3-phosphate dehydrogenase)
- IER3 (immediate early response 3)
- TMSB10 (thymosin beta 10)
- FN1 (fibronectin 1)
- VIM (vimentin)
- COL1A1 (collagen type I alpha 1 chain)
- MT2A (metallothionein 2A)
- HSP90B1 (heat shock protein 90 beta family member 1)
- SPARC (secreted protein acidic and cysteine rich)
- ACTG1 (actin gamma 1)
- FTL (ferritin light chain)
- LOX (lysyl oxidase)
- RPL35A (ribosomal protein L35a)
- RPS8 (ribosomal protein S8)
- LGALS1 (galectin 1)
- BHLHE40 (basic helix-loop-helix family member e40)
- RPS24 (ribosomal protein S24)
- TPT1 (tumor protein, translationally-controlled 1)
- S100A9 (S100 calcium binding protein A9)
- TM4SF1 (transmembrane 4 L six family member 1)
- HILPDA (hypoxia inducible lipid droplet associated)
- RPLP1 (ribosomal protein lateral stalk subunit P1)
- RPL28 (ribosomal protein L28)
- ANXA2 (annexin A2)
- LOC112694756 (uncharaterized LOC112694756)
- RPLP0 (ribosomal protein lateral stalk subunit P0)
- RPL34 (ribosomal protein L34)
- RPS6 (ribosomal protein S6)
- RPL30 (ribosomal protein L30)
- PXDN (peroxidasin)
- RPS5 (ribosomal protein S5)
- S100A10 (S100 calcium binding protein A10)
- RPL12 (ribosomal protein L12)
- RACK1 (receptor for activated C kinase 1)
- ZNF292 (zinc finger protein 292)
- RPS16 (ribosomal protein S16)
- PTMA (prothymosin alpha)
- S100A6 (S100 calcium binding protein A6)
- RPS19 (ribosomal protein S19)
- VDAC1 (voltage dependent anion channel 1)
- TMEM158 (transmembrane protein 158)
- NAMPT (nicotinamide phosphoribosyltransferase)
- RPS25 (ribosomal protein S25)
- QKI (QKI, KH domain containing RNA binding)
- RPLP2 (ribosomal protein lateral stalk subunit P2)
- RHEB (Ras homolog, mTORC1 binding)
- CAVIN1 (caveolae associated protein 1)
- ERO1A (endoplasmic reticulum oxidoreductase 1 alpha)
- THY1 (Thy-1 cell surface antigen)
- SLC25A36 (solute carrier family 25 member 36)
- COL3A1 (collagen type III alpha 1 chain)
- SCD (stearoyl-CoA desaturase)
- CAV1 (caveolin 1)
- RPL32 (ribosomal protein L32)
- SEPTIN7 (septin 7)
- RPL26 (ribosomal protein L26)
- RAB1A (RAB1A, member RAS oncogene family)
- IL6ST (interleukin 6 cytokine family signal transducer)
- RPS23 (ribosomal protein S23)
- RPS2 (ribosomal protein S2)
- CHCHD2 (coiled-coil-helix-coiled-coil-helix domain containing 2)
- FAM162A (family with sequence similarity 162 member A)
- UBC (ubiquitin C)
- RYBP (RING1 and YY1 binding protein)
- TUBA1B (tubulin alpha 1b)
- EHD2 (EH domain containing 2)
- RPL36 (ribosomal protein L36)
- RLF (RLF zinc finger)
- WASF2 (WASP family member 2)
- HSP90AA1 (heat shock protein 90 alpha family class A member 1)
- PRRC1 (proline rich coiled-coil 1)
- RPL23 (ribosomal protein L23)
- IRF2BP2 (interferon regulatory factor 2 binding protein 2)
- PNRC1 (proline rich nuclear receptor coactivator 1)
- TKT (transketolase)
- HMGB1 (high mobility group box 1)
- RSL24D1 (ribosomal L24 domain containing 1)
- HIF1A (hypoxia inducible factor 1 subunit alpha)
- ARPC2 (actin related protein 2/3 complex subunit 2)
- TPI1 (triosephosphate isomerase 1)
- PPDPF (pancreatic progenitor cell differentiation and proliferation factor)
- RPL36A (ribosomal protein L36a)
- HMGA1 (high mobility group AT-hook 1)
- SERPINE2 (serpin family E member 2)
- RPS20 (ribosomal protein S20)
- MARCHF6 (membrane associated ring-CH-type finger 6)
- COPB2 (coat protein complex I subunit beta 2)
- RTN3 (reticulon 3)
- MT1X (metallothionein 1X)
- WSB1 (WD repeat and SOCS box containing 1)
- ARF1 (ARF GTPase 1)
- RPS21 (ribosomal protein S21)
- SH3BGRL3 (SH3 domain binding glutamate rich protein like 3)
- ARL6IP1 (ARL6 interacting reticulophagy regulator 1)
- YWHAZ (tyrosine 3-monooxygenase/tryptophan 5-monooxygenase activation protein zeta)
- RPL15 (ribosomal protein L15)
- NME2 (NME/NM23 nucleoside diphosphate kinase 2)
- ALCAM (activated leukocyte cell adhesion molecule)
- RPL31 (ribosomal protein L31)
